# CDK4.CDK6 LJP001 MCF10A 24H:BRD-K51313569-001-03-7:10

Organism: Homo sapiens
Source: KEA3, L1000FWD kinase drug targets library
Content: genes that change under drugs that target the kinase (L1000)

Genes (471):
ACOT13, ACSL1, ACTA2, ADCY7, ADGRA3, ADM, AGTR1, AHNAK2, AKAP12, AKT3, ALDH2, ALDOC, ALOX5, ALOX5AP, AMIGO2, ANAPC13, ANGPTL2, ANK3, ANO1, ANXA3, AOC1, APOBEC3B, APP, AREG, ARHGAP32,
ARHGEF3, ARL6IP1, ARL6IP5, ASF1B, ASNS, ASPH, ASPM, ATF3, ATP11B, ATP1B1, ATP2B4, ATP6V0E1, ATP6V1D, AURKB, BAG2, BCL11A, BCL6, BIRC3, BIRC5, BLM, BMP7, BTG1, BTG2, BUB1, CALR,
CAPG, CARHSP1, CASP8, CBR3, CBX3, CCL20, CCL21, CCNA2, CCNB1, CCNB2, CCND1, CCNF, CCR2, CCT2, CD14, CD200, CDA, CDC20, CDC25C, CDC45, CDCA3, CDCA8, CDCP1, CDK1, CDKN1B,
CDKN2C, CDKN3, CDT1, CEACAM1, CENPA, CENPE, CENPF, CENPM, CENPN, CENPU, CEP55, CES1, CGA, CHAC1, CHEK1, CHI3L1, CHPT1, CIT, CITED2, CKAP4, CLC, CLEC11A, CLU, COCH, COL2A1,
COL4A5, COQ8A, CTH, CTSC, CTSZ, CXCL12, CXCL14, CXCL2, CXCL5, CXCL8, CYBB, CYFIP1, CYFIP2, CYP27B1, CYTIP, CYTL1, DAB2, DBN1, DCBLD2, DCP2, DDB2, DEPDC1, DHRS3, DLGAP5, DMD,
DOK4, DSE, DSP, DUSP1, DUSP22, DUSP6, ECI2, EDNRA, EFNB2, EIF1, EIF4G3, EIF5A, ELK3, ENPP2, EPHB6, EPS8, ERBB3, EREG, ESPL1, EXOSC4, EZH2, F13A1, F2RL1, F3, FANCI,
FBXO2, FCHO1, FEZ1, FGFBP1, FGFR3, FGL2, FHIT, FHL1, FKBP1B, FLNB, FOXM1, G0S2, GABRE, GAS1, GATA3, GATM, GBP2, GDF15, GFPT2, GINS2, GJA1, GLIPR1, GLRX, GLS, GLUL,
GNG12, GPNMB, GPRC5A, GPSM2, GRB7, GRSF1, GTSE1, H2AC6, H2AX, H2BC5, HBEGF, HES1, HIGD1A, HLA-DQB1, HMGB2, HMMR, HNRNPA1, HOPX, HOXC6, HTRA1, ID4, IFI30, IGFBP2, IGFBP4, IGFBP5,
IL13RA2, IL1A, IL1B, IL1R1, IL6, INHBA, INPP4B, IRS2, ITGA3, ITGA4, ITGA6, ITGAM, JUN, JUNB, KCTD12, KCTD3, KDELR3, KIF11, KIF14, KIF15, KIF18A, KIF18B, KIF20A, KIF22, KIF23,
KIF2C, KIF4A, KRT10, KRT19, KRT23, KRT6A, KRT7, L1CAM, LAMA3, LAMA4, LAMB3, LAMC2, LAT2, LBR, LGALS3BP, LIG1, LIPG, LMNB1, LOXL1, LPL, LRRC17, LST1, LTBP2, LUM, LY6E,
LY75, LYRM4, MAF, MAGED1, MAP1B, MAP3K5, MAPT, MARCKS, MAT2A, MCM10, MCM7, MET, MFAP2, MICAL2, MID1, MKI67, MLLT11, MLPH, MME, MMP1, MRPL19, MSMO1, MSRB2, MT1E, MT1G,
MT1X, MTUS1, MTX2, MUC1, MYBL2, MYO10, N4BP2L1, NAP1L1, NAV3, NCAPD2, NCAPG, NCAPH, NCF2, NCOA2, NDC80, NDRG1, NEK2, NEMP1, NENF, NFATC4, NID1, NIPA2, NNMT, NOP10, NR1D2,
NRCAM, NRIP1, NRIP3, NSD2, NTS, NUCKS1, NUDT4, NUSAP1, OIP5, P4HA2, PAFAH1B3, PAICS, PALMD, PAPSS2, PAWR, PBK, PCLAF, PCM1, PCNA, PDCD4, PDK4, PDXK, PEG10, PGK1, PHB1,
PIK3R4, PLAAT3, PLAT, PLAU, PLCB3, PLEK2, PLIN2, PLK1, PLOD2, PLPP1, PLPP3, PMEPA1, PMP22, PON2, PPARD, PRG2, PRIM1, PRSS3, PRSS8, PSCA, PSIP1, PTGIS, PTHLH, PTN, PTPRZ1,
PTTG1, PYCR1, RAB15, RAC2, RACGAP1, RAD21, RAD51AP1, RAMP1, RAP1GAP2, RBPMS, RDX, REV3L, RFC5, ROBO1, RPL38, RPS11, RRM1, RRM2, RUBCNL, RUNX3, S100A14, S100A2, S100A4, S100P, SAMD4A,
SAP30, SASH1, SC5D, SCG2, SCG5, SCGB1D2, SDC1, SDC2, SEL1L3, SELENOP, SELENOT, SEMA5A, SERPINA3, SERPINA6, SERPINB1, SERPINB2, SERPINB7, SERPINE1, SF3A2, SFN, SFRP4, SFTPB, SGCE, SH3BGRL, SIRT1,
SKIC8, SKP2, SLC12A8, SLC16A3, SLC25A36, SLC27A2, SLC67A1, SMARCA1, SMC4, SMURF2, SNHG14, SORBS2, SPAG5, SPATA20, SPC25, SPON1, SPON2, SRPX, SRSF7, ST6GALNAC2, STAG2, STMN1, SWAP70, SYNE2, SYPL1,
TACC3, TANK, TARS1, TCF4, TF, TFPI, THAP11, TIMELESS, TIMP3, TLR4, TMEM106C, TMEM14B, TMEM47, TMPO, TMSB15A, TMT1A, TNC, TNFSF10, TOP2A, TP53, TPX2, TRMT5, TROAP, TSC22D3, TSEN2,
TSPAN13, TSPYL5, TTK, TUBA4A, TUBB, TUFT1, TUSC3, TWF2, TXNIP, UBE2C, UBE2S, VEGFC, VGLL1, VWA8, WEE1, WNT5A, YBX3, YWHAE, ZBED2, ZBTB16, ZC3H15
